Organism: Homo sapiens
Source: Enrichr library LINCS L1000 Chem Pert Consensus Sigs
Set type: genes differentially expressed after treatment with a drug or compound
Resource: https://maayanlab.cloud/sigcom-lincs/#/Download

Up-regulated or higher (247):
KAZN MS4A1 PSMA6 MFAP4 GASK1B ZNF589 PBX1 ARHGAP29 CHN1 SMAD1 CD69 CD40 ARG2 SORBS2 CDH11 TXNIP BHLHE41 HNRNPA1 GPM6B CXCL14 MXRA5 ETNK1 TM4SF4 ERG CSNK1A1
DAPK1 ERH MRPL15 HEY2 ANXA4 SNRPB2 PRKCB FGFR1 ITGBL1 TSKU CDK19 AK4 CCN3 VPREB3 ORM1 HABP2 HLA-DQB1 ELN FSTL1 CREB5 NVL NFATC3 NANOG GBE1 NUDT4
ALDH1A1 NBEAL2 NDC80 CASP7 HHEX TPSAB1 PGGHG PLAAT3 FRZB CLEC2B NFIB MTUS1 CBFB TMEM126B DPYD TXNDC9 CRIP2 TLR4 CRISP3 NMI C2CD5 NID1 MAMLD1 CDKN2C IGFBP4
MMRN1 ANK3 BMX TMSB15A INTS13 SAP30 CKS2 TRIB3 SLIT2 VCAM1 GUCY1A1 PLSCR4 NAP1L3 SMC1A ALB NRN1 LUM TYMS MAOB CCL19 KRT18 PTTG1IP MGP MALL SFRP4
MIA TSPAN13 DLGAP5 EED CNIH4 ARL4A BGN CILP SOBP CPA3 FAM111A FMOD SULT1C2 MAPRE1 NSMAF EFHC1 HMGN3 ADGRF5 HMGN5 SSBP2 CNN3 TUBA1A IRX5 PBX3 GABRP
IL13RA2 EIF1AX CAV1 REC8 PLA1A MXRA7 GINS1 NR2F2 TPSB2 EYA1 CHCHD3 ARHGAP15 GALNT1 PBLD AEBP1 GIMAP6 UVRAG SAMSN1 HSD17B11 TAX1BP3 JAG1 OSGEP TMEM106C APOB AP1S2
HOXC10 VTCN1 POSTN BST2 TSPAN8 RHEB MANSC1 HLA-DPB1 COMP DCLK1 ZBTB20 PRELP LAMA5 SUPV3L1 SMAP1 OBSL1 CRIP1 TMT1A PTPRZ1 ADGRL2 GOLM1 ATP6V1D TNFSF4 RNASE1 TCEA1
CALR ACAT2 MYO5C KCNK5 LSP1 GTSE1 SNX10 GPNMB MCTP1 FZD6 GIMAP4 THOC6 SEPHS1 NR3C1 GLDC MAFB SRSF3 TMPRSS3 ZEB1 CX3CL1 IMPA1 DNAJA3 EPHA3 HOXC6 ISLR
SLC3A1 MBP COL14A1 SNRPB GTPBP8 APOC3 CANT1 ARHGDIB CYP4B1 CDC20 LRRC17 SPON2 EFEMP1 TMX4 RAB38 SELENOP SYNPO PIGB DEGS1 FGFR3 LY6E CP ABCA3 SERPINB9 ESF1
RRAS2 NOTCH1 RBM34 LIMS1 KIF20A FAT4 EFNB2 INPP5F PCNA STK26 PLS3 PFKL CYCS SLC35F2 BARD1 ADGRG2 PIKFYVE MSX1 APOH COL9A3 TIE1 JAM3

Down-regulated or lower (246):
STX1A DIPK1A ELL2 FXYD5 RND3 KLK11 ADAM19 ANOS1 ISG15 CYP24A1 IER5 UGT2B28 PSMD2 GAP43 ALDH1A3 GLA AGT LXN PITRM1 SLC14A1 VCAN RNASET2 S100A7 TMEM147 SLC4A1
S100A9 PIP5K1B CD163 PITPNC1 TGFBI KDM3A L1CAM SIGLEC15 OAZ1 BHMT GPATCH8 CNN1 LY9 CEMIP2 ALOX5 HSPB1 WNT5A CLDN10 GREB1 TUFT1 GREM1 DYNC1H1 TKTL1 POLR2I SH3GL3
TLK2 ADM PLAT RGCC TNFRSF11B PPARG CYB561 JUNB AOX1 RBFOX1 PIP MAPK13 DDIT4 KDSR TBX3 IFITM1 ASPH COL6A3 AKR1C2 CYB5R1 ITM2C MCFD2 CYBA RPL36 TNFAIP3
CREM TARBP1 CXCL8 SLC1A1 PLSCR1 DSE DHRS2 POPDC3 EGF METAP1 CCNE1 MANBA ADAM12 COPS7A ARMCX1 ACAP2 SERPINE2 TNFRSF10B TFRC HMGCS1 SERPINF1 SLC7A11 MMP3 CHRNA3 CA12
PLPP2 WIPI1 RPH3A MAP7 SGK1 ALOX5AP ENTPD3 FXYD3 RHOBTB3 TIMP4 CALB1 KDM5D CTSB STAC ADAP1 CLTB IARS2 GSTP1 MME CD1C SHOX2 ADI1 SPOCK2 SNX11 ME1
LAMP3 EPHB2 GAD1 CAST FSD1 PSAP GPX2 ACTG2 TRH MAN2A1 CSF1R CYP51A1 TUBB3 HBB CYB5A TNC WASHC4 OXTR TIAM1 SEMA3C PSD3 CD46 NAMPT SLC1A5 UBQLN2
CXCL12 S100A8 NPY IPCEF1 SHB BASP1 KYNU IRS1 CRISPLD2 AREG SFRP1 KCNS3 AZGP1 ARAP2 MSMO1 SH3YL1 RELN SOWAHC ATOX1 ANXA6 PLAUR EIF1AY KLF11 HMGCS2 CXCL5
ST14 GABARAPL1 TENM4 ACAA1 KLK6 SCD ATP13A3 IFRD2 TSPAN7 SMAGP AHR MYCL SLC2A5 CD36 CFB UCHL1 GPI S100P S100A6 S100A12 CH25H CA2 TENT5A LCN2 CEMIP
TCIM RTN2 AKR1C1 PSCA HSPA2 PLAAT1 CRH FZD2 PFKFB3 BAALC MAN2B1 TMEM51 ADD2 IKBKE EIF5A PEA15 DDX3Y CRK DVL3 NCAM1 DHRS3 REEP5 SORL1 MKNK2 SIAH2
P3H2 SLC1A3 PRG2 IPO13 TTC3 IL7R SPRR3 NQO2 GAS6 AQP3 GALNT2 NEBL STC1 CDC34 PLAU YPEL5 FAIM2 FLOT1 BDKRB1 GALNT7 SLC39A14

Gene list: Hydrochlorothiazide
